# CPC019 HCC515 6H-BRD-K91145395-10.0

Organism: Homo sapiens
Source: Enrichr library LINCS L1000 Chem Pert
Set type: genes differentially expressed after treatment with a drug or compound
Resource: https://clue.io/

Up-regulated or higher (206):
AAK1, AASS, ABCG1, ACAA2, ACTG1, AHNAK, AKR1B1, ALDH3A1, ALDH3A2, ALDH9A1, ALDOA, ALG12, ANKRA2, ANKRD6, AQP1, ARHGAP28, ARHGAP33, ARHGAP35, ARHGEF12, ARHGEF3, ARL6IP1, ASAP2, ASIC2, ASMTL, ASXL2,
ATF4, ATG9A, ATP11A, ATP1A1, ATP2B1, ATP2B3, ATP2C1, ATP5F1D, ATXN10, ATXN2L, AURKA, AZIN1, B4GALT4, BAHCC1, BBS4, BCAN, BCKDK, BCL10, BCL2, BCL6, BCLAF1, BCR, BDH2, BLTP1, BOP1,
BPESC1, C1QA, CA4, CA5BP1, CACNG4, CALU, CAMK1D, CAMK1G, CAPZA2, CBX3, CCDC106, CCDC22, CCHCR1, CCL17, CCND1, CCR9, CD244, CDC40, CDH15, CDK12, CEP72, CERS4, CHMP1B, CHN2, CHP2,
CHRNA3, CHRNA9, CLDN7, CLEC1B, CLEC4A, CLN8, CNMD, CNPY2, COL1A1, COL4A3, COPZ2, CPNE6, CREB3L1, CST8, CTBP1, CTBP2, DAZAP2, DBH, DBI, DCAF11, DDX28, DDX4, DHRS7, DICER1, DIPK2B,
DLEC1, DLG4, DNAI2, DNASE1L3, DPM2, DYNLL1, E2F2, EDEM3, EHMT1, EIF4E, EIF4E2, ELAVL1, EMC7, EN1, EPHA7, EPS8L1, ESR1, ETV3, EZH1, EZH2, FAM149B1, FBLN1, FBLN2, FBXL12, FOXC2,
FZD3, G3BP1, GINS4, GMPPA, GPR37, GTF2H3, HCN2, HDAC6, HEBP1, HFE, HKDC1, HLA-DRB4, HLF, HNRNPA3, HNRNPAB, HNRNPH2, HOXA1, HSD17B11, HTR5A, HYMAI, ILK, ITGA2B, KIF15, KIF2C, KNL1,
KRT12, LAMB1, LAMB4, LAP3, LDHA, LILRB3, LIMCH1, LOC220594, LOXL2, LOXL3, LRRC14, MCM3, MIR9-1HG, MLX, MPIG6B, NFATC3, NOS3, NOSIP, NOX4, NPTN, NPTX1, NXT1, OR2B2, PAX4, PHKB,
PMM2, PNMA2, POLD4, PPAN, PPARG, PRKAG2, PTK2B, RAB2A, RAD51C, RALGDS, RAP1GAP, REEP5, RUSF1, RUVBL1, SH3BP5, SIRT3, STUM, SYK, SZRD1, TAF4, TFEB, TIMM44, TMCO1, TMEM109, UBE2C,
UTP14A, VGLL4, WASHC3, ZC3H7B, ZNF287, ZNF451

Down-regulated or lower (95):
- IKBKE (inhibitor of nuclear factor kappa B kinase subunit epsilon)
- CENPN (centromere protein N)
- ATG5 (autophagy related 5)
- GLRX (glutaredoxin)
- GABBR2 (gamma-aminobutyric acid type B receptor subunit 2)
- ALDH4A1 (aldehyde dehydrogenase 4 family member A1)
- CACNA1I (calcium voltage-gated channel subunit alpha1 I)
- BCAT2 (branched chain amino acid transaminase 2)
- ASPN (asporin)
- CEP135 (centrosomal protein 135)
- RRN3 (RNA polymerase I transcription factor RRN3)
- LDHC (lactate dehydrogenase C)
- AKR1C1 (aldo-keto reductase family 1 member C1)
- DKC1 (dyskerin pseudouridine synthase 1)
- ARIH2 (ariadne RBR E3 ubiquitin protein ligase 2)
- IL1R1 (interleukin 1 receptor type 1)
- PTPRA (protein tyrosine phosphatase receptor type A)
- AGPAT3 (1-acylglycerol-3-phosphate O-acyltransferase 3)
- GNPDA1 (glucosamine-6-phosphate deaminase 1)
- KDELR2 (KDEL endoplasmic reticulum protein retention receptor 2)
- SOS2 (SOS Ras/Rho guanine nucleotide exchange factor 2)
- CAPRIN1 (cell cycle associated protein 1)
- FBXO11 (F-box protein 11)
- GTF2E2 (general transcription factor IIE subunit 2)
- GADD45A (growth arrest and DNA damage inducible alpha)
- ZNF79 (zinc finger protein 79)
- GABBR1 (gamma-aminobutyric acid type B receptor subunit 1)
- ANXA2P3 (annexin A2 pseudogene 3)
- PGGHG (protein-glucosylgalactosylhydroxylysine glucosidase)
- MPP3 (MAGUK p55 scaffold protein 3)
- CDC14B (cell division cycle 14B)
- CREBBP (CREB binding lysine acetyltransferase)
- CD164 (CD164 molecule)
- DPF2 (double PHD fingers 2)
- ATF5 (activating transcription factor 5)
- PPP1R15A (protein phosphatase 1 regulatory subunit 15A)
- GATA3 (GATA binding protein 3)
- AKAP13 (A-kinase anchoring protein 13)
- EPB41L1 (erythrocyte membrane protein band 4.1 like 1)
- ZSCAN18 (zinc finger and SCAN domain containing 18)
- BLOC1S1 (biogenesis of lysosomal organelles complex 1 subunit 1)
- CYP2E1 (cytochrome P450 family 2 subfamily E member 1)
- GFPT1 (glutamine--fructose-6-phosphate transaminase 1)
- CDK9 (cyclin dependent kinase 9)
- ARMH3 (armadillo like helical domain containing 3)
- ESRP1 (epithelial splicing regulatory protein 1)
- APOA1 (apolipoprotein A1)
- BRD3OS (BRD3 opposite strand)
- ZNHIT6 (zinc finger HIT-type containing 6)
- ITGBL1 (integrin subunit beta like 1)
- ZNHIT3 (zinc finger HIT-type containing 3)
- ARTN (artemin)
- B3GALT1 (beta-1,3-galactosyltransferase 1)
- ATXN7L1 (ataxin 7 like 1)
- CYP2A7 (cytochrome P450 family 2 subfamily A member 7)
- RPL39L (ribosomal protein L39 like)
- CES1P1 (carboxylesterase 1 pseudogene 1)
- HESX1 (HESX homeobox 1)
- NPRL3 (NPR3 like, GATOR1 complex subunit)
- BCLAF1 (BCL2 associated transcription factor 1)
- ASS1 (argininosuccinate synthase 1)
- OR10J1 (olfactory receptor family 10 subfamily J member 1)
- GAPDH (glyceraldehyde-3-phosphate dehydrogenase)
- ADD3 (adducin 3)
- NR1H2 (nuclear receptor subfamily 1 group H member 2)
- IFT122 (intraflagellar transport 122)
- BMAL1 (basic helix-loop-helix ARNT like 1)
- CYTH1 (cytohesin 1)
- CASKIN2 (CASK interacting protein 2)
- ACRV1 (acrosomal vesicle protein 1)
- AKR7A2 (aldo-keto reductase family 7 member A2)
- CRB1 (crumbs cell polarity complex component 1)
- CRK (CRK proto-oncogene, adaptor protein)
- SEC61A2 (SEC61 translocon subunit alpha 2)
- AP2S1 (adaptor related protein complex 2 subunit sigma 1)
- DHX9 (DExH-box helicase 9)
- BTF3 (basic transcription factor 3)
- HK1 (hexokinase 1)
- CHKA (choline kinase alpha)
- EED (embryonic ectoderm development)
- SATB1 (SATB homeobox 1)
- CCL22 (C-C motif chemokine ligand 22)
- CDC42 (cell division cycle 42)
- TOX4 (TOX high mobility group box family member 4)
- PPP2R5D (protein phosphatase 2 regulatory subunit B'delta)
- IGF1R (insulin like growth factor 1 receptor)
- COX7A2 (cytochrome c oxidase subunit 7A2)
- ANAPC5 (anaphase promoting complex subunit 5)
- BRAP (BRCA1 associated protein)
- CRISP3 (cysteine rich secretory protein 3)
- COX7B (cytochrome c oxidase subunit 7B)
- DKFZP434A062 (uncharacterized LOC26102)
- TRIM13 (tripartite motif containing 13)
- OXCT1 (3-oxoacid CoA-transferase 1)
- COPB2 (coat protein complex I subunit beta 2)
